# LJP005 MDAMB231 24H-withaferin-a-10

Organism: Homo sapiens
Source: Enrichr library LINCS L1000 Chem Pert
Set type: genes differentially expressed after treatment with a drug or compound
Resource: https://clue.io/

Up-regulated or higher (38):
ADAMTS1, AQP1, BAG3, CADM1, CCN2, CD4, CEBPA, CIAO3, CKS2, DDIT3, DLX2, DLX5, DNAJB1, DUSP1, DUSP5, GADD45A, GADD45B, HERPUD1, HLA-DPA1, HMOX1, HSPA6, KLF10, KRT18, KRT23, LMO4,
LOC100505650, NUPR1, PPP1R15A, PTGDS, RGS16, RGS2, RORA, SAT1, SERPINF1, SERPING1, TRIB1, WIF1, ZFAND5

Down-regulated or lower (33):
GSDME, ATM, FLNB, NRP1, BZW1, PTX3, BIRC2, ITGA6, LPCAT1, UBE3C, HMG20B, OLFML2A, TOP2A, MACF1, FLRT2, RASA1, CAB39, SACS, NPTX2, ADAM10, TNPO1, CCL20, CCND2, GUSBP3, CSGALNACT1,
PODXL, CKAP4, PRKDC, TCN1, RARRES1, DPYSL2, PSD3, IPO5
